MYC KD HUMAN GSE57538 CREEDSID GENE 1754 UP
Homo sapiens, ChEA3 benchmark signatures

Content: genes that go up after a single transcription factor is knocked out, knocked down or overexpressed (GEO study)

Genes (261):
AADAC, ABLIM3, ACYP1, ADA2, ADAMDEC1, ADAMTS5, AGPAT5, AGTRAP, ALDH1A1, ALDH3B1, AMN1, ANKRD1, ANKRD33B, AP1S2, APOL1, ARSI, ASH1L-AS1, ATL1, ATP6V0E2, AXL, BAALC, BCAS4, BCL2A1, BEX1, BEX2,
BEX5, BHMT2, BLVRB, BNIP3, BSCL2, BST1, BST2, BTN3A2, BTN3A3, CACNA2D3, CADPS2, CARD16, CCL2, CD1D, CEMIP2, CH25H, CHEK2, CIMAP3, CITED2, CLDND1, CLGN, CNR1, CNTNAP1, COLEC12, CPA4,
CPT1C, CPVL, CRELD1, CTSS, CXCL1, CXCL6, CXCL8, CYB5R2, CYFIP2, DBNDD2, DDIT4L, DISC1, DONSON, DUBR, DUSP5, ENO2, EPSTI1, EVA1A, FAM24B, FGL2, FKBP1B, FLVCR1, FOXQ1, FUCA1, FUT4,
GAL3ST4, GALC, GCA, GCHFR, GCNT3, GGH, GIMAP2, GM2A, GPR180, GUCY1A2, H1-2, H2AC19, H2AC25, H2BC21, H3C10, H4C15, HCLS1, HCP5, HERC5, HHAT, HHIP-AS1, HLA-B, HLA-DPA1, HLA-DRB1, HLA-F,
HPGD, HRCT1, HTATIP2, HTRA3, IFI27, IFI30, IFI6, IL13RA2, IL15, IL1B, IL7R, ISG15, ITGB3, JAM2, JMJD1C-AS1, KIAA0319L, KRT34, KRTAP1-5, KRTAP2-3, LINC00537, LINC00857, LINC00865, LINC01003, LINC01111, LMBR1L,
LONRF3, LOXL1-AS1, LPXN, LRP10, LY96, LYN, MAGEL2, MALL, MAP2, MCOLN3, MFSD2B, MGARP, MGLL, MICB, MINAR1, MIR210HG, MLLT11, MMP3, MORN4, MX1, NAAA, NCEH1, NEK7, NEU1, NHLRC3,
NRK, NXPE3, OAS1, OCIAD2, OLAH, OLFML1, OLR1, P2RX4, P3H3, P4HTM, PAMR1, PAN3-AS1, PAQR5, PCDH10, PCDH19, PDIA5, PEG10, PELI2, PF4V1, PFKFB4, PIGB, PINLYP, PIP4K2C, PLA2G15, PLAUR,
PLD6, PLEKHG4, PLPP2, PLPP4, PMAIP1, PODXL, PPT1, PRSS35, PSG3, PSKH1, PSMB8, PSMB9, PSTPIP2, QPCT, RAB27B, RAB39B, RAB3B, RAB9B, RARRES1, RASL11A, RCAN2, RELN, RENBP, RIT1, RRAD,
RRAGD, SCAMP1-AS1, SCG5, SDSL, SEC11C, SERPINB2, SERTAD4-AS1, SGPL1, SHISA2, SHTN1, SLC12A8, SLC16A2, SLC17A5, SLC2A14, SLC2A3, SLC36A4, SLC38A5, SLC46A3, SLC7A7, SNHG20, SPAG4, SPINK6, SPP1, SST, SSTR1,
ST7-AS1, STAR, STAT4, STX3, SUGCT, SUSD1, SV2A, SYNGR2, TAP1, TBC1D8, TDRD7, TLR3, TMEM205, TMEM255A, TMEM51, TNFRSF1B, TNFSF4, TOGARAM2, TOLLIP-DT, TRABD2A, TREM1, TRPC4, TSLP, TSPAN13, TTC13,
TUFT1, TXNIP, ULBP2, UXS1, VAMP8, VSIG10L, WDR86, ZDHHC12, ZMIZ1-AS1, ZNF600, ZNF630
